LJP008 HCC515 24H-pracinostat-0.12
Homo sapiens, Enrichr library LINCS L1000 Chem Pert

Set type: genes differentially expressed after treatment with a drug or compound
Resource: https://clue.io/

Up-regulated or higher (85):
ADAMTS5, AKAP12, AKR1B1, AKR1C3, ANXA1, ASPN, ASS1, AZGP1, BACE2, BHLHE41, CCN2, CD36, CDK6, CEBPA, CEBPZ, CELF2, CEMIP, CHPT1, CKLF, COL1A1, COMP, CTSC, CYP1B1, DNAJC12, EDNRB,
EGR2, EGR3, EPB41L3, FEZ1, FHL1, FKBP1B, FYB1, GABARAPL1, GDF15, GSTM3, HMOX1, IFI27, IGKC, IKZF1, IRS2, JAG1, KLK2, LGMN, LXN, LY96, MAF, MBNL2, ME1, MLLT11, MXI1,
P4HTM, PALLD, PCSK1N, PDE1A, POSTN, PRAF2, PRDX2, PRSS3, PSPH, PTGER4, PTPRN2, QPCT, S100A7, SCAND1, SCG2, SGCE, SLC1A1, SLC4A4, SMCO4, SMPDL3A, SNAP23, SOCS2, SORL1, STAM, STUB1,
SULT1C2, THBS2, TM4SF1, TMX4, TSPAN8, TUBA1A, VAT1, WDTC1, XIST, ZCCHC24

Down-regulated or lower (32):
ADI1 AUTS2 CA12 CADM1 CAPN1 DLG1 DLK1 DUSP3 EAPP EIF5 ESR1 FGFR3 GRIA2 GRWD1 H2BC8 JADE2 KIF14 KRT15 MATN2 MDK NSD2 OXTR PPP1R14B RPS4Y1 RXYLT1
SCGB2A2 SERPINA1 SERPING1 SLC24A3 TOP2A TPBG USP13
